CPC006 SW480 6H-ag14361-25.0
Homo sapiens, Enrichr library LINCS L1000 Chem Pert

Set type: genes differentially expressed after treatment with a drug or compound
Resource: https://clue.io/

Up-regulated or higher (70):
- AFF1 (ALF transcription elongation factor 1)
- ATAD2 (ATPase family AAA domain containing 2)
- ATP2A3 (ATPase sarcoplasmic/endoplasmic reticulum Ca2+ transporting 3)
- AURKA (aurora kinase A)
- B4GALT7 (beta-1,4-galactosyltransferase 7)
- B9D2 (B9 domain containing 2)
- BEX4 (brain expressed X-linked 4)
- CGA (glycoprotein hormones, alpha polypeptide)
- CKAP4 (cytoskeleton associated protein 4)
- DLEC1 (DLEC1 cilia and flagella associated protein)
- DNM1L (dynamin 1L)
- DOCK9 (dedicator of cytokinesis 9)
- EID1 (EP300 interacting inhibitor of differentiation 1)
- EPS8 (EGFR pathway substrate 8, signaling adaptor)
- FAM193B (family with sequence similarity 193 member B)
- FAM234B (family with sequence similarity 234 member B)
- GFAP (glial fibrillary acidic protein)
- GGCX (gamma-glutamyl carboxylase)
- HAVCR1 (hepatitis A virus cellular receptor 1)
- HDC (histidine decarboxylase)
- HNRNPA3 (heterogeneous nuclear ribonucleoprotein A3)
- HTR5A (5-hydroxytryptamine receptor 5A)
- IGFALS (insulin like growth factor binding protein acid labile subunit)
- IGFBP1 (insulin like growth factor binding protein 1)
- IGFBP2 (insulin like growth factor binding protein 2)
- IL16 (interleukin 16)
- INF2 (inverted formin 2)
- ITCH (itchy E3 ubiquitin protein ligase)
- KCNJ12 (potassium inwardly rectifying channel subfamily J member 12)
- KIF18B (kinesin family member 18B)
- LAMB4 (laminin subunit beta 4)
- LAX1 (lymphocyte transmembrane adaptor 1)
- LDOC1 (LDOC1 regulator of NFKB signaling)
- LGR5 (leucine rich repeat containing G protein-coupled receptor 5)
- LHCGR (luteinizing hormone/choriogonadotropin receptor)
- MFNG (MFNG O-fucosylpeptide 3-beta-N-acetylglucosaminyltransferase)
- MTCL1 (microtubule crosslinking factor 1)
- NALF2 (NALCN channel auxiliary factor 2)
- NMT1 (N-myristoyltransferase 1)
- NPAS2 (neuronal PAS domain protein 2)
- NPBWR2 (neuropeptides B and W receptor 2)
- NPRL3 (NPR3 like, GATOR1 complex subunit)
- NSUN5P1 (NSUN5 pseudogene 1)
- NUBP2 (NUBP iron-sulfur cluster assembly factor 2, cytosolic)
- OGT (O-linked N-acetylglucosamine (GlcNAc) transferase)
- OLFML2B (olfactomedin like 2B)
- OPRM1 (opioid receptor mu 1)
- OR2W1 (olfactory receptor family 2 subfamily W member 1)
- PEA15 (proliferation and apoptosis adaptor protein 15)
- PHC1 (polyhomeotic homolog 1)
- PKLR (pyruvate kinase L/R)
- PMP22 (peripheral myelin protein 22)
- PON1 (paraoxonase 1)
- PPP2R5D (protein phosphatase 2 regulatory subunit B'delta)
- PTPRC (protein tyrosine phosphatase receptor type C)
- RASGRF1 (Ras protein specific guanine nucleotide releasing factor 1)
- REEP4 (receptor accessory protein 4)
- RRAGA (Ras related GTP binding A)
- SLC26A1 (solute carrier family 26 member 1)
- SLC27A3 (solute carrier family 27 member 3)
- TBP (TATA-box binding protein)
- TM4SF1 (transmembrane 4 L six family member 1)
- VPS26C (VPS26 endosomal protein sorting factor C)
- WFDC8 (WAP four-disulfide core domain 8)
- WNT7A (Wnt family member 7A)
- WSB2 (WD repeat and SOCS box containing 2)
- XPNPEP2 (X-prolyl aminopeptidase 2)
- ZNF787 (zinc finger protein 787)
- ZNHIT3 (zinc finger HIT-type containing 3)
- ZWILCH (zwilch kinetochore protein)

Down-regulated or lower (86):
- BNC2 (basonuclin zinc finger protein 2)
- GDI2 (GDP dissociation inhibitor 2)
- LYRM1 (LYR motif containing 1)
- NUSAP1 (nucleolar and spindle associated protein 1)
- RRN3 (RNA polymerase I transcription factor RRN3)
- CALU (calumenin)
- RFC2 (replication factor C subunit 2)
- GHRHR (growth hormone releasing hormone receptor)
- CHD7 (chromodomain helicase DNA binding protein 7)
- CPNE6 (copine 6)
- TWF2 (twinfilin actin binding protein 2)
- SOD2 (superoxide dismutase 2)
- CALM1 (calmodulin 1)
- KRT10 (keratin 10)
- ANAPC5 (anaphase promoting complex subunit 5)
- ADCY2 (adenylate cyclase 2)
- KIF2C (kinesin family member 2C)
- PODXL (podocalyxin like)
- PCM1 (pericentriolar material 1)
- DHRS7 (dehydrogenase/reductase 7)
- SRC (SRC proto-oncogene, non-receptor tyrosine kinase)
- SLC38A7 (solute carrier family 38 member 7)
- ARG2 (arginase 2)
- CCZ1 (CCZ1 vacuolar protein trafficking and biogenesis associated)
- AGBL5 (AGBL carboxypeptidase 5)
- PLP1 (proteolipid protein 1)
- SPPL2B (signal peptide peptidase like 2B)
- VEGFA (vascular endothelial growth factor A)
- EGLN1 (egl-9 family hypoxia inducible factor 1)
- NHLRC2 (NHL repeat containing 2)
- ACO2 (aconitase 2)
- AP1S1 (adaptor related protein complex 1 subunit sigma 1)
- ACSBG1 (acyl-CoA synthetase bubblegum family member 1)
- NR4A3 (nuclear receptor subfamily 4 group A member 3)
- KXD1 (KxDL motif containing 1)
- CYP4A11 (cytochrome P450 family 4 subfamily A member 11)
- CNOT4 (CCR4-NOT transcription complex subunit 4)
- ASGR2 (asialoglycoprotein receptor 2)
- ERG28 (ergosterol biosynthesis 28 homolog)
- BRF2 (BRF2 general transcription factor IIIB subunit)
- DHRS12 (dehydrogenase/reductase 12)
- KDELR2 (KDEL endoplasmic reticulum protein retention receptor 2)
- HESX1 (HESX homeobox 1)
- ARHGAP25 (Rho GTPase activating protein 25)
- CASP6 (caspase 6)
- AICDA (activation induced cytidine deaminase)
- CSGALNACT2 (chondroitin sulfate N-acetylgalactosaminyltransferase 2)
- CACNA1I (calcium voltage-gated channel subunit alpha1 I)
- CCKBR (cholecystokinin B receptor)
- AK2 (adenylate kinase 2)
- THRA (thyroid hormone receptor alpha)
- GBE1 (1,4-alpha-glucan branching enzyme 1)
- CSNK1G1 (casein kinase 1 gamma 1)
- PPP1R17 (protein phosphatase 1 regulatory subunit 17)
- BRCA2 (BRCA2 DNA repair associated)
- DOCK6 (dedicator of cytokinesis 6)
- KLHL21 (kelch like family member 21)
- EIF1AY (eukaryotic translation initiation factor 1A Y-linked)
- PCLAF (PCNA clamp associated factor)
- HNRNPH2 (heterogeneous nuclear ribonucleoprotein H2)
- EPB41L2 (erythrocyte membrane protein band 4.1 like 2)
- ARPP19 (cAMP regulated phosphoprotein 19)
- SQLE (squalene epoxidase)
- SLC22A1 (solute carrier family 22 member 1)
- PLS3 (plastin 3)
- PLXNA1 (plexin A1)
- C3 (complement C3)
- SLC30A10 (solute carrier family 30 member 10)
- ICAM3 (intercellular adhesion molecule 3)
- CCT8L2 (chaperonin containing TCP1 subunit 8 like 2)
- SSTR3 (somatostatin receptor 3)
- ATP2B2 (ATPase plasma membrane Ca2+ transporting 2)
- DSG2 (desmoglein 2)
- SIKE1 (suppressor of IKBKE 1)
- EFHD1 (EF-hand domain family member D1)
- SRGN (serglycin)
- SPN (sialophorin)
- EDNRB (endothelin receptor type B)
- ERC2 (ELKS/RAB6-interacting/CAST family member 2)
- SLC38A6 (solute carrier family 38 member 6)
- FKBP4 (FKBP prolyl isomerase 4)
- PLXDC1 (plexin domain containing 1)
- RFPL2 (ret finger protein like 2)
- GMFB (glia maturation factor beta)
- ATP2C1 (ATPase secretory pathway Ca2+ transporting 1)
- CCR9 (C-C motif chemokine receptor 9)
